Organism: Homo sapiens
Source: Harmonizome dataset NIBR DRUG-seq U2OS MoA Box Gene Expression Profiles
Set type: drug perturbation
Association: gene-drug perturbation associations by differential expression of gene following drug perturbation
Measurement: gene expression by RNA-seq

Increased expression (13):
IFI27L2, GNA12, PPDPF, EIF4E2, FBXW5, CD300LB, POLR2L, LAS1L, RPL37A, SSR4, CCT7, ANLN, RNF181

Decreased expression (3):
- NUMBL (NUMB like endocytic adaptor protein)
- UAP1 (UDP-N-acetylglucosamine pyrophosphorylase 1)
- CARD10 (caspase recruitment domain family member 10)

Gene set: CA-57-TC62_1uM
Dose=1uM, Montelukast, Leukotriene CysLT1 (LTD4) Antagonists targeting GPR17, CYSLTR1 (Novartis, 5281040)
Link: https://pubchem.ncbi.nlm.nih.gov/compound/5281040
